Organism: Homo sapiens
Source: Enrichr library RNAseq Automatic GEO Signatures Human
Set type: genes differentially expressed between conditions of a GEO RNA-seq study

Up-regulated or higher (250):
ADAMTS1, AHNAK2, AK3, ALDH1A3, ALS2CL, ANGPTL4, ANPEP, ANXA2, ANXA4, APH1B, ARHGAP22, ARHGAP29, ARL1, ARMCX1, ARRDC3, ATP8B1, ATP9A, BACH1, BCAR3, BCL6, BNIP3L, BTN3A3, C3, C6orf120, CALCOCO1,
CALU, CAMK2D, CASP3, CBLB, CCBE1, CCDC80, CCN2, CCNG2, CDC42EP3, CDKN1A, CEBPB, CFL2, CITED2, CLDN1, CLGN, CLIC4, CNN3, COL5A2, CPA4, CPEB2, CSF3, CTSB, CXCL1, CXCL8, DAB2,
DCBLD2, DCDC2, DDX60L, DENND3, DGKH, DKK3, DLG1, DNAJB6, DNER, DPY19L3, DRAM1, DUSP5, ELL2, EMP1, EPAS1, ERAP2, ERCC5, ESYT2, F3, FAM114A1, FAM167A, FAM8A1, FBN1, FBXO32, FILIP1L,
FLRT2, FN1, FOXL1, FSTL1, GABARAPL1, GDA, GLRX, GM2A, GOLGB1, GOPC, GPCPD1, GPR176, GPRC5A, GSN, H2AC6, H3-3A, HAS3, HBP1, HIF1A, HLA-E, HMGA2, ICAM1, IER3, IFIT2, IGFN1,
IL18, IL1B, IL6, IL7R, IRF9, ITGA3, ITGB2, JMY, KANK2, KATNAL1, KDM3A, KHNYN, KLHL24, KLHL9, LACTB, LAMC2, LAPTM4A, LEPROT, LGR4, LHFPL2, LIF, LIPA, LOX, LPP, LRP1,
MACIR, MAGED2, MANBA, MAP3K7CL, MBNL2, MBTPS1, MEAK7, MEGF9, MET, MT1E, MT1L, MT1X, MT2A, MTSS1, MVP, MXD4, MYADM, MYO1E, MYOF, NABP1, NBPF10, NBPF14, NBPF19, NBR1, NCOA3,
NEDD4L, NEGR1, NEK9, NEXN, NFIB, NFKBIZ, NPAS2, NR2F2, NRBF2, NT5E, OBSL1, OPTN, OXTR, P3H2, PAX8, PBXIP1, PCDHGA10, PDE4DIP, PDP1, PGM1, PGPEP1, PJA2, PLAT, PLIN3, PNRC1,
PPFIBP1, PPP1R3B, PPP2R1B, PREPL, PRKCA, PXDN, RAI14, RALGPS2, RAPGEF3, RASSF8, RBMS3, RBPJ, RIOK3, RND3, RNF144B, RNF187, RRAS2, S100A6, SATB1, SDC4, SEC22B, SEMA3C, SERPINB2, SERPINB7, SH3BP4,
SLC16A6, SLC2A3, SLC35E2B, SLC37A2, SLC38A2, SMAD3, SMIM14, SMURF2, SNAI2, SOD2, SPTLC2, SRGN, STAT2, STC2, STING1, STMN3, STX12, SYNE1, TANC2, TBC1D2, THBD, THSD4, TINAGL1, TMEM132B, TNFRSF6B,
TNS3, TP53INP1, TP53INP2, TRIM22, TRIM25, TRIQK, TSC22D2, TUBA1A, TXNIP, TXNRD1, UBE2H, UBE2W, UGCG, VGLL4, VMP1, WASH5P, WDR1, WIPI1, WNT5A, WSB1, WWTR1, YIPF5, YPEL5, ZHX3, ZNHIT6

Down-regulated or lower (250):
PFAS CKAP2L PBK KIF22 TMEM97 ANKRD52 NUSAP1 KIF20A CCNF CKS1B BOP1 TPM3 MCM7 CDCA8 IFRD2 RPL22L1 SLC5A6 NUP50 CDC23 CCNE2 PPP2R1A BIRC5 SFN ARL2 TIMELESS
FAM111B EXO1 TONSL UNG NDC80 ADGRG1 GPAT4 TUBB4B CIP2A CDC25A LMNB1 DTL MCM8 FBXO5 CHD7 TCF19 ZNF367 CEP78 SSRP1 ODC1 PIEZO1 PLK1 CDKN3 HELLS CDCA3
NCAPG SNRPC YWHAH DDIAS MCM5 STIL CENPU UHRF1 TRAP1 CDCA5 KIF2C EZH2 SMIM13 HIGD1A NUP210 SPRYD3 CDC25B MFN2 ABCF1 GINS4 VASP ATAD2 CDC20 SHCBP1 LYAR
RRM2 UBE2S RRM1 EIF4G1 POLQ USP1 PABPC4 FANCD2 RANBP1 TRIP13 FEN1 DHFR FANCA TOPBP1 SACK1D CENPF KIFC1 BHLHE40 PTDSS1 TCF3 ASPM SCARB1 SMC4 DYNLL2 PLXNA2
NECTIN1 IQGAP3 FANCI NDC1 NCS1 DEPDC1 NUF2 KIF23 RECQL4 PTTG1 RFWD3 ABHD10 VTI1B ANLN MCMBP INTS1 CDCA2 ZWINT RAD54B TTK KIF18B SNRPA1 HMMR CEP55 MYO19
E2F1 SMYD5 PPIH CDK2 TPX2 SCD RACGAP1 DDX11 STT3B MAD2L1 PLK4 CCNB2 SLC29A1 TACC1 CDC6 TOMM34 CDT1 CDC45 POLE KIF15 BCL2L12 TROAP NRBP1 SKA3 SMPD4
BUB1B SLC1A5 CLSPN KIF4A TCOF1 DLGAP5 AURKB PRC1 MCM4 TYMS RAB8A MTOR CSE1L RAD54L AURKA AHCY NSD2 GFM1 MCM2 NCAPD3 NCAPD2 CDK4 FOXM1 INCENP PPRC1
CDK1 RFC3 BRCA1 TK1 MCM3 CCNB1 EFTUD2 MCM10 H2AX PHF19 ELOVL5 CENPE CHORDC1 WDHD1 PSMB5 NCAPH MAP2K3 RPL14 ORC1 YWHAQ NASP MELK DNMT1 NETO2 AURKAIP1
TMEM109 TACC3 KPNA2 TBC1D13 CCNA2 SPHK1 SREBF2 RANGAP1 KNSTRN SPDL1 UBE2C HMGB2 BUB1 MRPS2 SLC7A5 KIF20B FASN NAE1 MYBL2 RAPGEF1 CHAF1A ESCO2 SNRPB POLD1 MKI67
UBE2V1 MMS19 H2AZ1 CDCA4 KIF11 ASF1B RPS6KA4 GMNN HJURP PPM1G HSPD1 PKMYT1 SPAG5 PCNA RAD51AP1 TOP2A GSTP1 KNTC1 C19orf48P GEMIN5 GINS2 NUP188 LIG1 DNAJC9 GTSE1

Gene set: 6Mer Seed Toxicity Micrornas GSE135453 4
Study: GSE135453
